Organism: Homo sapiens
Source: Harmonizome dataset Carcinogenome Chemical Perturbation Carcinogenicity Signatures
Set type: small molecule perturbation
Association: gene-small molecule perturbation associations by differential expression of gene following small molecule perturbation
Measurement: gene expression by L1000 assay

Increased expression (19):
PPARG, CLNS1A, AAMDC, ALG8, HBA1, NARS2, IGHMBP2, PKIG, PKN1, TGFBR2, PDK4, RSF1, ACAA1, UVRAG, ARRB1, WIF1, ATRAID, CAVIN2, PDLIM1

Decreased expression (8):
VAT1, HSPA8, FBXO21, CASP3, SGK1, BAD, MEIS1, AMIGO2

Gene set: CRCGN016_MCF10A.TP53.M_24H:J06
dioxane 11.44 um perturbation at 24 h in MCF10A.TP53.M (Carcinogenome)
